Organism: Mus musculus
Source: Enrichr library RNAseq Automatic GEO Signatures Mouse
Set type: genes differentially expressed between conditions of a GEO RNA-seq study

Up-regulated or higher (250):
Cep63, Herc6, Gramd2b, Cep15, Cd83, Gm3604, Vrk2, Parp8, Sdcbp, Phf11, Rpl30-ps10, Apobec3, Apol7b, Jrkl, Zfp62, Mat2b, Casp1, Gypc, Tor1aip2, Ufsp2, Fbxo3, Pigu, Mtpap, Ift57, Mcub,
Vta1, Atg4a, Ggh, Cd79b, Cdc16, Cep20, Mrpl45, Slamf7, Nemf, Hsh2d, Rhot1, Galnt1, Arhgdib, H2bc4, Bin3, Edem2, Suclg1, Apobec1, Hbs1l, Vps26c, Cutc, Copb1, Chd1, Ttc4, Blnk,
Stk38l, Stxbp3, Pdia3, Ergic2, Umad1, Gbp3, Ly86, Fcgr2b, Ceacam15, Zfp984, Zc3h14, Fabp1, Clk4, Prr13, Anxa3, Phospho2, Cul1, Nxpe4, Mdh1, Spi1, Tmem168, Gm4956, Cmtm3, Hgd, Otud6b,
Ppt1, Ccdc90b, Adtrp, F11r, Lrrc57, Lipo3, Nmrk1, Pex2, Inpp5k, Ubb, Ypel5, Birc2, Asah1, Zfp995, Cryzl1, Ttc5, Smim14, Ctdsp1, Slc46a3, Stx18, Tmed2, Cnpy3, Tent2, Atp6v1d, H2ac25,
Rassf1, Ddi2, Ncf4, Sar1b, Ctss, H3f3b, Sumo1, Cd48, Ngly1, Dennd10, Lipa, Trim34a, Pla2g7, Nub1, Tomm34, Igkv1-110, Cav2, Ints12, Tmub1, Gatd1, Tm4sf5, Pkig, Hnrnph3, Dpp4, Il13ra1,
Gm5622, Atp6v1c1, Irf2, Serinc3, Plppr1, H2-M3, Lacc1, Rab28, Gdap2, Ctsc, Mdm2, Poglut1, Bcl2a1a, Tmem59, Pias1, Cd1d2, Nek6, Rgs6, Tmprss11b, Rp2, Hmgn2, Rbbp4, Ngdn, Sgk3, Mkln1,
Septin7, Pdk3, Ypel3, Gm10182, 2810025M15Rik, H2-T22, Zup1, Tcea1, Ppp1r7, Nck1, Dtnbp1, Rab9, Gca, Pcgf5, Styk1, Uox, Zfp119a, Zfp433, Zfp677, Psmc6, Lyz1, Stard7, Crbn, Diablo, Gsap,
Fut8, Gbp8, Atpaf2, Tspan3, Drg1, Trnt1, Prnp, Plaat3, Smim20, Crcp, Alas1, Rnf13, Arf2, P2ry14, Tmem230, Cib1, Snx2, Rnf17, Capsl, Ctps2, Lrpap1, Ddit3, Atg4b, Rnf181, H2-K2,
Adm, Mthfsl, Rfesd, Pex16, Inpp5b, Cops3, Zfp869, Il15, Apip, Gm21092, Samhd1, Il18bp, Gm8221, Phf11a, Mrpl49, Rps4l, Zfp763, Ebi3, Ift46, Rbbp8, Paip2, Psmd10, Glrx, Itm2b, Tcta,
Il22ra2, Phf11b, Capza1, Zfp68, Gtf2a1, Ubb-ps, Ttc39c, Taf9, Rbm7, Ldah, Uck1, Gbp4, Ncstn, Hmgn3, Gbp2, Nrbp1, Hbp1, Fundc1, Polr3c, Scfd1, Arl11, Cnot2, Mfap1b, Gtpbp8, Rnmt

Down-regulated or lower (250):
Calcrl, Ccnk, Rps21, Cd8b1, Ehbp1l1, Mark2, Pogz, Fam13a, Capns1, Zmiz2, Atf5, Foxk2, Gramd4, Cxcl1, Rpl21, Rpl23a, Hcst, Tle3, Cdk5r1, Efnb2, Ywhag, Arhgef2, Rps4x, Coro1a, Socs3,
Tkt, Lasp1, Lars2, Rpl27, Diras2, Rps24, Ctnnd2, Esrra, Tbrg4, Zfp36, Bmp1, Dlst, Psd, Zbtb7a, Smg5, Il1b, Trak2, Chd7, mt-Nd3, Egr1, Klf7, Map4k4, Cbx4, Rps15a, Slc7a5,
Rpl22, Pim1, Rps12-ps3, Insm1, Clmn, Sipa1l3, Flna, Fscn1, Ppm1j, Rpl8, Ttyh3, Sdc4, Fxr2, Nckap5l, Srf, Coro1c, Cpne8, Nacc2, Dcaf1, Bmpr1a, Atp8b4, Nr2f6, Ndrg1, Prex1, Il21r,
Scd2, Rps27a-ps3, Washc1, Mmp14, Esyt1, Hdgfl3, Ppp6r1, Rpl36a, Ring1, Mrpl52, Wasf2, Fnbp1, Usp36, Rpl37a, Ldlr, Gnb2, Ahnak, Gas6, U2af2, Ccl8, Pkd1, Fgf13, Basp1, Wfdc17, Il17ra,
Camkk2, Pde2a, Myo1h, Msrb3, Cbfa2t3, Ctla2a, B3gat3, Cramp1, Fzd7, Ndufb2, Plcg1, Mapkapk2, Anxa8, Cyth1, Dmrta1, Ehd3, Arhgap22, Ank, Cenpv, Pabpn1, Hnrnpa3, Il4ra, B4galt5, Mt2, Rpl27a,
Impdh1, mt-Nd6, Mki67, Grk2, Atf4, Tra2a, mt-Atp6, Lpin1, Tcaf2, Sema4a, Picalm, Rpl39, Gm10275, Abcd2, Rbm3, Tsc22d4, Mllt6, Rps8-ps1, Nkg7, Raph1, Dclk1, RP24-560O24.2, Ifitm1, Rpl14, Ifitm10,
Cfh, Sema7a, Gzmm, Ifitm2, Myh9, Rpl23, Mab21l3, Ece1, Ptms, Gm29216, Hacd1, Cic, S1pr3, Capn2, Pde1b, Vcl, GM15662, Mark4, Mt1, Sirpa, Ube2h, Lss, Zfp773, Mtrnr2l7, Vim,
Relt, Cmip, Mex3b, Snn, Unc13a, Ltbr, Hopx, Rps10, Klra13-ps, Rpl5, Klra6, Rbm27, Runx3, Lamc2, Furin, Stk24, Rplp1, Tmem63a, Bri3, Zc3h7b, Dhcr24, Itga9, Rnf217, Hid1, Ly6c2,
Zdhhc18, Usp12, Rps29, Brd4, Ddr1, Acaca, Bcl2, Zyx, Fbrs, Rpl12, Sfpq, Cst7, Txnrd1, P2ry10, Hint1, mt-Co2, Bri3bp, Sox4, Arhgap45, Lmf2, Diaph1, Sgip1, Stat5a, Gcnt2, Tpt1,
Rpl13a, Rps20, F2r, Sh3bp1, Dusp3, Ptbp1, Adgrl1, Rpl31, Kdm6b, Baz2a, Nup62, Rack1, Tln1, Fosb, mt-Nd2, Rpl38, Tob2, Tcf3, Mterf4, Ctdnep1, Tfe3, Vasp, Rps25, Ehd1, Sec24c

Set: Transcriptiomics Cdc2 Young Immunisation GSE133148 1
Study: GSE133148
